FOXL2 OE HUMAN GSE39890 CREEDSID GENE 2735 DOWN
Homo sapiens, ChEA3 benchmark signatures

Content: genes that go down after a single transcription factor is knocked out, knocked down or overexpressed (GEO study)

Genes (183):
A1BG-AS1, AASDH, ACTRT3, ADAMTS3, AFDN-DT, AFM, AKAP6, AMN1, AMY1A, ANG, ANKRD20A9P, ANKRD36B, ANKS4B, APELA, ARID2, ARMCX5, ASTE1, ATP6V0E2-AS1, BAMBI, BARD1, BFSP1, BLM, BOLA1, BOLA3-DT, BORA,
BST2, C2CD4A, C4orf54, CAV1, CBLN2, CCDC178, CCDC74B, CDH18, CDX4, CENATAC, CEP350, CGN, CHD8, CHL1-AS2, CHRNA5, CMKLR2-AS, CNTD1, CREB3L4, CTHRC1, CYP7A1, DCDC2B, DLX2, DNAJC17, DYRK4, EPHA5-AS1,
EXO1, FAM111B, FAM133A, FAM27C, FAM87A, FBXL2, FBXO16, FBXO45, FERMT2, FGFBP2, FIP1L1, FLRT3, FMR1NB, FRY, GLP2R, GOLPH3L, GOPC, GPR63, GRM3, H4C3, HOXC8, ID3, IL19, IL36R, INHBA,
INPP1, INTU, ISL1, JMJD1C-AS1, JPX, KCNH7, KIF15, KIR2DS4, KL, KLF5, L3HYPDH, LHX1, LIN7B, LINC00314, LINC00458, LINC00485, LINC00597, LINC00622, LINC00700, LINC00703, LINC01088, LINC01241, LINC02076, LY6D, LYAR,
MAP1B, METTL14, MIR137HG, MIR30C2, MNAT1, MROCKI, MTERF1, NCR3LG1, NDUFV2-AS1, NFKBIA, NFXL1, NKX2-1-AS1, NPIPB5, NR2C2, NUTM2B-AS1, NXT1, OLMALINC, OTUD6B-AS1, OXGR1, OXLD1, P2RY2, PAGE4, PAXBP1-AS1, PCAT18, PCDH17,
PCDH18, PDCD2L, PIK3AP1, PIWIL1, PLPPR4, PRORSD1P, PTOV1-AS1, PTPRC, RASA2, RERGL, REXO1L1P, RFX6, RNF217, RPEL1, RTP4, SFTA1P, SGCE, SLC35E2A, SLC35F4, SLC66A1LP, SMC1B, SOX1-OT, SPC24, SPIN2A, SPTSSB,
STK32C, SUN3, SWSAP1, SYN3, SYTL2, TAAR9, TBC1D8, TEDDM1, TENM2, TENT4B, TLCD3B, TMEM212, TMEM260, TNMD, TSTD1, UGT2B17, USP10, USP26, USP46-DT, VEGFC, WDR38, WDR70, XIRP2, ZBED8, ZC3H12D,
ZEB1-AS1, ZNF141, ZNF385B, ZNF385D, ZNF470, ZNF502, ZNF793, ZNHIT2
